Beta-Estradiol-150 mg/kg in Corn Oil-Rat-Kidney-1d
Rattus norvegicus, Enrichr library DrugMatrix

Set type: genes differentially expressed in rat or human cells and tissues after a compound
Resource: https://ntp.niehs.nih.gov/drugmatrix/

Up-regulated or higher (293):
Abcd3, Abhd17c, Acaa2, Acsl4, Acss2, Acta2, Acyp1, Adam10, Adamts1, Adh1c, Ak4, Akr1c14, Akr7a3, Alas2, Aldh6a1, Alg5, Amacr, Ammecr1l, Ankib1, Ankrd13c, Apcs, Apoo, Arf4, Arl2bp, Atp1b1,
Atp2b1, Atp5f1a, Atp5f1c, Atp6v1a, Bdh2, Bex3, Bnip3l, Bpnt1, Btbd2, Bud31, C10h5orf15, Ca2, Calm3, Canx, Ccdc126, Cd74, Cdc42, Cdc50a, Cdr2, Ciao2b, Ciapin1, Cib1, Cisd1, Clp1, Clpx,
Clta, Cltrn, Cpne3, Crot, Cryz, Ctsh, Ctsl, Cubn, Cwc27, Cxcl16, Cyp2e1, Ddx50, Ddx6, Degs1, Depp1, Derl1, Dgkg, Dnpep, Dnttip2, Dync1i2, Dync1li2, Ece1, Egf, Egln1, Eif5,
Entpd4, Epcam, Esd, Ezr, F3, Fah, Fam120a, Fam20c, Fbxo22, Fbxw5, Fdft1, Fgl2, Fibp, Fndc3a, Ftcd, Fyttd1, G3bp2, Gadd45a, Galnt2, Gatad1, Gda, Ggh, Gipc2, Glb1, Gldc,
Glod5, Glul, Glyatl2, Gpm6a, Gpx3, Gspt1, Gsr, Gsta2, Gstt3, Guk1, Hao2, Hmga2, Hnmt, Hnrnpk, Hsd11b2, Hspa5, Hspbap1, Iah1, Id4, Immt, Ipmk, Irak2, Ivns1abp, Kank1, Kat2b,
Klk1b3, Ldha, Ldhal1, Ldhd, Lhpp, Lman1, LOC120102456, LOC690109, Lrp2, Lrpap1, Lypla2, Lyplal1, Manba, Marchf6, Mgst1, Mif, Mob4, Mphosph8, Mrfap1, Mrpl28, Mrpl43, Mrps7, Msl2, Mtch2, Mtmr6,
Mxd4, Napa, Naxd, Ndrg1, Ndufb11, Ndufb8, Net1, Nfe2l2, Nherf1, Nit1, Nnt, Nomo1, Nptxr, Nsmaf, Nt5e, Odc1, Osgin1, Palm2akap2, Paqr6, Pax8, Pcbp1, Pcbp4, Pck1, Pdia3, Pecr,
Perp, Pgap6, Pgcka1, Phb2, Plau, Plcb1, Plekha1, Plekhb2, Plpbp, Plpp3, Sag, Pnpla2, Pnrc1, Polg2, Ppp2ca, Ppp2cb, Ppp3ca, Prpsap2, Prss8, Psat1, Psmd3, Psmd6, Psme3ip1, Psph, Ptprj,
Purb, Rab11b, Rab11fip3, Rab6a, Rad23b, Ranbp1, Rb1, Rbm22, Rbm39, Rbm8a, Rbpms2, Rdh10, Rfwd3, RGD1565889, Rheb, Rida, Rnasek, Rpl10, Rpl6, Rps20, Rps3a, Rps8, Rraga, RT1-Da, Rtl8a,
Rybp, Sdcbp, Sec11a, Secisbp2l, Sephs2, Serp1, Setd5, Siral2, Slc13a2, Slc25a45, Slc35e3, Slc3a1, Slc40a1, Slc49a4, Slc4a4, Slc66a2, Slc7a12, Slc7a7, Smtnl2, Snn, Snw1, Sod1, Sostdc1, Sox18, Ssna1,
Dst, Swi5, Sypl1, Tbc1d22b, Tfrc, Thada, Tle2, Tmed4, Tmem135, Tmem50a, Tmem50b, Tmod3, Tnfsf13, Tollip, Tpd52l2, Tpm4, Tprkb, Tsc22d1, Tsc22d4, Tsen34, Tspan3, Tst, Ttyh3, Txn1, Txnip,
Ube2b, Ubqln1, Ubr7, Ugp2, UGT1A6, Uhrf2, Uso1, Vapb, Vegfa, Vwf, Wbp2, Wdr1, Wls, Xpo7, Xylb, Ybx3, Zfp36l1, Zfyve21

Down-regulated or lower (307):
Aadat, Abhd14b, Acadl, Acadvl, Acly, Acsm2, Adamtsl4, Add3, Agxt2, Ahcy, Akr1a1, Ankrd46, Anpep, Anxa1, Apoe, Arl1, Aspg, Atp5f1d, Atp5mc1, Atp5mc2, Atp5mc3, Atp5mf, Atp5pb, Atp5po, Atp6v0b,
Atp6v0e2, Atp6v1c2, Babam2, Bach1, Bckdk, Bkgd, Bola1, Bola3, Bsg, Btbd10, Bzw2, C18h18orf32, Calm2, Calml4, Ccn2, Cd99l2, Cdo1, Cela1, Cfl1, Chchd3, Chmp5, Churc1, Cisd3, Clcnka, Cmbl,
Cmpk1, Cndp1, Comt, Cox10, Cox19, Cox5a, Cox7b, Crat, Crtap, Cryab, Csde1, Csrp1, Cstb, Ctdsp1, Cuta, Cxcl12, Cycs, Dars1, Dctpp1, Dcxr, Ddc, Defb1, Dio1, Dpp4, Dpys,
Echdc2, Echs1, Eef2, Emc10, Enpep, Etf1, Ethe1, Fbln5, Fbp1, Flna, Fn3k, Folr1, Fth1, Fuom, Fxyd2, G0s2, Gamt, Gatm, Gc, Gchfr, Golga7, Gpbp1, Grhpr, Gsap, Gsta3,
Gstp1, Gucy1b2, H1f0, Haao, Hacl1, Hadh, Hadhb, Hdac6, Hmgb1, Hoga1, Hpn, Hspe1, Ibsp, Idh3g, Igfbp5, Igsf11, Ikzf5, Isyna1, Itgb1, Kcna2, Khdc4, Khk, Kifc1, Klc4, Krt7,
Lactb2, Lamtor1, Ldhb, Lgals3bp, Lix1l, LOC100125365, LOC302085, Ltap1, Luc7l2, Lyz2, Macrod1, Mbd3, Mccc1, Mcee, Mcrip2, Mdh2, Mgat4b, Mgll, Mgp, Micos10, Mpc1, Mpdu1, Mrpl15, Mrpl16, Mrpl17,
Mrps16, Mrps23, Mrps24, Mrps25, Msrb1, Myh9, Nat8f3, Ndfip1, Ndufa5, Ndufaf8, Ndufb10, Ndufb5, Ndufb7, Ninj1, Nipsnap1, Nit2, Nlrp6, Nme2, Nrbp2, Nrep, Orai1, Osbpl9, Pabir1, Pacc1, Pah,
Papss1, Park7, Pbld1, Pccb, Pcolce, Pdcd7, Pfdn1, Pfdn2, Pgk1, Pi4ka, Plpp6, Ppfia4, Ppp1ca, Ppp1cc, Prdx1, Prdx2, Prkra, Prlr, Prodh2, Psma6, Psmb10, Psmb3, Psmb7, Psmc2, Psmd2,
Psme1, PTHR1, Pttg1ip, Pum2, Pxmp4, Pxylp1, Rab17, Rab29, Ralb, Raly, Rarres2, Rbbp7, Rbis, Rbm10, Rbp1, Reck, Retsat, Rexo4, Rfx7, RGD1561181, RGD1564906, RGD1565157, Rhoa, Rhoc, Rnh1,
Rnls, Rpl10a, Rpl12, Rpl23, Rpl29, Rpl32, Rpl39, Rps10, Rps15, Rps17, Rps19, Rps6, Rpsa, S100a1, S100a4, Samm50, Sdhb, Selenop, Selenow, Sert1, Sesn1, Slc19a1, Slc22a12, Slc22a2, Slc25a3,
Slc25a30, Slc2a5, Slc37a4, Slc38a3, Slc39a8, Slc6a18, Slco1a8, Smad5, Smpd1, Snx6, Sod2, Son, Sparc, Spp2, Stmn1, Stmp1, Stx18, Sult1c2a, Sumo3, Tagln, Tagln2, Tbca, Tcea3, Tfam, Tff3,
Thnsl2, Timm13, Tln1, Tmed2, Tmed7, Tmem126a, Tmem14c, Tmem223, Tmem256, Tmem51, Tmlhe, Tns1, Top1, Tpcn1, Tpm2, Tprg1l, Tpt1, Trappc6a, Tuba1b, Tubb4b, Tubb5, Uap1l1, Ube2j2, Upb1, Uqcc2,
Uqcrh, Urod, Vkorc1, Vps29, Xxylt1, Yipf1, Ywhah
